Gene set: CPC010 A375 6H-BRD-K28916077-10.0
Species: Homo sapiens
Database: Enrichr library LINCS L1000 Chem Pert
Set type: genes differentially expressed after treatment with a drug or compound
Resource: https://clue.io/

Up-regulated or higher (104):
AASS ACRV1 ACSBG1 ADAM11 ADAMTS7 ADD3 AK2 AKR1B1 ALDH7A1 ANKMY1 AQP1 ARHGAP33 ARHGAP35 ARHGEF6 ARID1A ARID5B ARL6IP1 ARSD ASIC2 ATP11A ATP1A1 ATP2A3 ATP2B1 ATP2B3 ATP2C1
ATP6V1F ATXN10 ATXN2L ATXN3 AURKA B4GALT4 BAP1 BCLAF1 C1QA CACNG5 CAPN10 CARMIL1 CCR9 CD4 CD40 CD44 CDC40 CEP72 CHKB CHMP1B CLDN7 CLN8 CNMD CNPY2 COPZ2
CYSLTR2 DCAF11 DHRS7 DICER1 DKK3 DLEC1 DNAH6 EN1 EN2 EPB41L1 EPOR EZH2 FAM149B1 FBXL12 FMO2 FZD1 GGA2 GOLGB1 GPR107 GTF2E2 GULP1 H4C4 HLA-DRA HSP90B1 IGHM
IL22RA1 IL27RA LAP3 MYOZ2 NABP1 NOTCH1 NPM1 NR3C1 PDE4DIP PODNL1 PPIL2 PSME4 PTPRF RARB RENBP RHOV RPS6 SIRT3 SLC5A6 SMNDC1 SPAG7 TAOK2 TCERG1 TCP10L3 TGFB2
UBQLN2 UTP14A ZNF512B ZNF586

Down-regulated or lower (20):
ACO2 ASS1 ATP2A3 CASP3 CCDC92 CDH3 CHEK2 CHL1 CREB1 DNAJC12 DYNLT3 GRIN1 HRH3 HTR2C HTR3A MELK MTCL1 MVB12B TPD52L2 ZXDC
